Organism: Homo sapiens
Source: Harmonizome dataset NIBR DRUG-seq U2OS MoA Box Gene Expression Profiles
Set type: drug perturbation
Association: gene-drug perturbation associations by differential expression of gene following drug perturbation
Measurement: gene expression by RNA-seq

Increased expression (4):
RPS5, NDUFS8, C19orf33, RPL18A

Set: AC-06-PO03_10uM
Dose=10uM, Erythromycin, NF-kappaB (NFKB) Activation Inhibitors;Motilin Receptor Agonists targeting MLNR (Novartis, 12560)
Link: https://pubchem.ncbi.nlm.nih.gov/compound/12560
